Organism: Homo sapiens
Source: Enrichr library LINCS L1000 Chem Pert
Set type: genes differentially expressed after treatment with a drug or compound
Resource: https://clue.io/

Up-regulated or higher (63):
- ZKSCAN5 (zinc finger with KRAB and SCAN domains 5)
- PTK2B (protein tyrosine kinase 2 beta)
- KRT13 (keratin 13)
- KCND3 (potassium voltage-gated channel subfamily D member 3)
- ADCY2 (adenylate cyclase 2)
- P4HTM (prolyl 4-hydroxylase, transmembrane)
- KRT12 (keratin 12)
- CD40 (CD40 molecule)
- MIA2 (MIA SH3 domain ER export factor 2)
- ADH5 (alcohol dehydrogenase 5 (class III), chi polypeptide)
- AP2S1 (adaptor related protein complex 2 subunit sigma 1)
- MNAT1 (MNAT1 component of CDK activating kinase)
- C1QA (complement C1q A chain)
- RBM15B (RNA binding motif protein 15B)
- ABCA1 (ATP binding cassette subfamily A member 1)
- ASRGL1 (asparaginase and isoaspartyl peptidase 1)
- C6orf62 (chromosome 6 open reading frame 62)
- DTNB (dystrobrevin beta)
- CYP2J2 (cytochrome P450 family 2 subfamily J member 2)
- PCDH7 (protocadherin 7)
- SLC27A3 (solute carrier family 27 member 3)
- RITA1 (RBPJ interacting and tubulin associated 1)
- CAT (catalase)
- C6orf47 (chromosome 6 open reading frame 47)
- ANXA11 (annexin A11)
- CALM3 (calmodulin 3)
- CRHR1 (corticotropin releasing hormone receptor 1)
- BSPRY (B-box and SPRY domain containing)
- BTBD2 (BTB domain containing 2)
- FAM30A (family with sequence similarity 30 member A)
- NDUFA13 (NADH:ubiquinone oxidoreductase subunit A13)
- KNL1 (kinetochore scaffold 1)
- UBQLN2 (ubiquilin 2)
- HSPH1 (heat shock protein family H (Hsp110) member 1)
- PHGDH (phosphoglycerate dehydrogenase)
- ZNF586 (zinc finger protein 586)
- CLU (clusterin)
- MVB12B (multivesicular body subunit 12B)
- CILP (cartilage intermediate layer protein)
- CIAO3 (cytosolic iron-sulfur assembly component 3)
- CDH3 (cadherin 3)
- GYG2 (glycogenin 2)
- LDB3 (LIM domain binding 3)
- IGHM (immunoglobulin heavy constant mu)
- C2CD5 (C2 calcium dependent domain containing 5)
- TRIM13 (tripartite motif containing 13)
- CCL25 (C-C motif chemokine ligand 25)
- LOXL1 (lysyl oxidase like 1)
- EPOR (erythropoietin receptor)
- PCBD1 (pterin-4 alpha-carbinolamine dehydratase 1)
- HSP90B1 (heat shock protein 90 beta family member 1)
- CORIN (corin, serine peptidase)
- DDX5 (DEAD-box helicase 5)
- CEP68 (centrosomal protein 68)
- CTF1 (cardiotrophin 1)
- IL6ST (interleukin 6 cytokine family signal transducer)
- DVL1 (dishevelled segment polarity protein 1)
- UBE2C (ubiquitin conjugating enzyme E2 C)
- ITGB3 (integrin subunit beta 3)
- DICER1 (dicer 1, ribonuclease III)
- MELK (maternal embryonic leucine zipper kinase)
- BCL2L14 (BCL2 like 14)
- CDHR1 (cadherin related family member 1)

Down-regulated or lower (88):
- CMAHP (cytidine monophospho-N-acetylneuraminic acid hydroxylase, pseudogene)
- ARHGAP25 (Rho GTPase activating protein 25)
- LSR (lipolysis stimulated lipoprotein receptor)
- PGM1 (phosphoglucomutase 1)
- DAXX (death domain associated protein)
- NRCAM (neuronal cell adhesion molecule)
- CHRNG (cholinergic receptor nicotinic gamma subunit)
- BABAM2 (BRISC and BRCA1 A complex member 2)
- MAGOHB (mago homolog B, exon junction complex subunit)
- GRIN1 (glutamate ionotropic receptor NMDA type subunit 1)
- CCL5 (C-C motif chemokine ligand 5)
- CA4 (carbonic anhydrase 4)
- CD164 (CD164 molecule)
- ATN1 (atrophin 1)
- ARHGAP26 (Rho GTPase activating protein 26)
- L3MBTL1 (L3MBTL histone methyl-lysine binding protein 1)
- DCAF8 (DDB1 and CUL4 associated factor 8)
- ALDH3A1 (aldehyde dehydrogenase 3 family member A1)
- AGER (advanced glycosylation end-product specific receptor)
- LPGAT1 (lysophosphatidylglycerol acyltransferase 1)
- KYAT3 (kynurenine aminotransferase 3)
- PTPN21 (protein tyrosine phosphatase non-receptor type 21)
- IKBKB (inhibitor of nuclear factor kappa B kinase subunit beta)
- COPB2 (coat protein complex I subunit beta 2)
- ELF4 (E74 like ETS transcription factor 4)
- DNAJC4 (DnaJ heat shock protein family (Hsp40) member C4)
- DDX27 (DEAD-box helicase 27)
- CARTPT (CART prepropeptide)
- H2BC5 (H2B clustered histone 5)
- ZXDB (zinc finger X-linked duplicated B)
- PTMA (prothymosin alpha)
- ALG12 (ALG12 alpha-1,6-mannosyltransferase)
- EFNA4 (ephrin A4)
- ATXN1 (ataxin 1)
- DUSP4 (dual specificity phosphatase 4)
- QKI (QKI, KH domain containing RNA binding)
- CTTN (cortactin)
- EID1 (EP300 interacting inhibitor of differentiation 1)
- NR3C1 (nuclear receptor subfamily 3 group C member 1)
- ANK2 (ankyrin 2)
- NPR2 (natriuretic peptide receptor 2)
- GNAI3 (G protein subunit alpha i3)
- HMBS (hydroxymethylbilane synthase)
- STAT5B (signal transducer and activator of transcription 5B)
- DEFB1 (defensin beta 1)
- BAD (BCL2 associated agonist of cell death)
- FGF2 (fibroblast growth factor 2)
- CTAG2 (cancer/testis antigen 2)
- GJB3 (gap junction protein beta 3)
- WASF3 (WASP family member 3)
- FAM163A (family with sequence similarity 163 member A)
- ID2 (inhibitor of DNA binding 2)
- ALDH4A1 (aldehyde dehydrogenase 4 family member A1)
- BMP1 (bone morphogenetic protein 1)
- KCNA3 (potassium voltage-gated channel subfamily A member 3)
- ZXDC (ZXD family zinc finger C)
- HNRNPH2 (heterogeneous nuclear ribonucleoprotein H2)
- ASAH1 (N-acylsphingosine amidohydrolase 1)
- PRPF18 (pre-mRNA processing factor 18)
- AOX1 (aldehyde oxidase 1)
- ADRA1A (adrenoceptor alpha 1A)
- ANK1 (ankyrin 1)
- API5 (apoptosis inhibitor 5)
- CBLB (Cbl proto-oncogene B)
- RELB (RELB proto-oncogene, NF-kB subunit)
- IL16 (interleukin 16)
- ACO2 (aconitase 2)
- CLN3 (CLN3 lysosomal/endosomal transmembrane protein, battenin)
- CD24 (CD24 molecule)
- CACNA1I (calcium voltage-gated channel subunit alpha1 I)
- CCNC (cyclin C)
- COMMD8 (COMM domain containing 8)
- ADK (adenosine kinase)
- AKAP13 (A-kinase anchoring protein 13)
- TGM2 (transglutaminase 2)
- OXCT1 (3-oxoacid CoA-transferase 1)
- NQO2 (N-ribosyldihydronicotinamide:quinone dehydrogenase 2)
- BIRC3 (baculoviral IAP repeat containing 3)
- FGA (fibrinogen alpha chain)
- ABCF2 (ATP binding cassette subfamily F member 2)
- DICER1 (dicer 1, ribonuclease III)
- EHMT1 (euchromatic histone lysine methyltransferase 1)
- CES3 (carboxylesterase 3)
- IPO9 (importin 9)
- DUSP6 (dual specificity phosphatase 6)
- CD63 (CD63 molecule)
- CACNG2 (calcium voltage-gated channel auxiliary subunit gamma 2)
- KRT31 (keratin 31)

Gene set: CPC006 NCIH1694 6H-mln2238-10.0
